Organism: Homo sapiens
Source: Harmonizome dataset CM4AI KOLF21J CRISPRi Gene Perturbation Atlas
Set type: gene perturbation
Association: gene-gene perturbation associations by differential expression of gene A following perturbation of gene B
Measurement: gene expression by RNA-seq

Increased expression (236):
MAP3K4-AS1, CLRN1, MRC1, DOK2, AGBL4, PTGS1, ZMYND15, TMPRSS15, ARL14EPL, ANKRD7, VN1R1, CACNA2D4, RASGRP3, GOLGA8T, PRSS57, ELF4, SHISA3, RAD51AP2, SLC30A2, ADH1A, REN, SP7, TUBB1, GPR52, SLC26A1,
IGFL2, SPINK1, ADGRG4, GRXCR2, GJB3, OR2J3, SIGLEC9, SLC39A5, ANKRD34A, BSX, RXRG, GSTT2, SPACA5, OIT3, LVRN, GAD2, NWD1, LOC102724877, RNF133, MYO1G, BMP5, GUCY2F, PTGER2, SMIM9, TMEM89,
S100A8, HLA-DRB5, TAS2R13, PRDM12, EPHB3, CSP2, ZNF441, KHDC1L, CIMIP2B, CNGA3, DYNAP, TAS1R1, C9, PCK1, PRR18, RAB36, WNT16, MYEOV, SPMIP3, ARMH2, STPG3, DEPP1, CCN3, ZNF726, AVPR1A,
KRT86, ASB4, GLP2R, PRRT1, SPDYE6, CYP26C1, FPR2, MEP1A, WEE2, SRPX2, PTPRB, LRRD1, DNAJC5G, OR2A1, FOXD1, PCDHA2, APOBEC4, SH3TC2, TPTE, IL5, OR2A12, CBLN2, BBS5, C5orf52, PCDHA7,
IYD, CDC20B, GP1BB, TEX29, ZPBP, CA5A, PCDHGA2, SMYD1, GOLGA8N, CEACAM16, HSPB9, OTOP2, B4GALNT1, RIIAD1, CYP26B1, SMIM23, CYSLTR1, KLHL6, IDI2, LCNL1, CRYBB2, RNF112, CXCR5, RBMXL2, ERVV-1,
IGFBP1, ARHGAP20, KRTAP5-11, ANKRD65, SERPINB12, STMND1, CARD9, PDZRN4, MSANTD1, TMEM100, GPRC5A, RP1, CACNG3, ZC3H11B, DCST1, EGR2, NPR3, KLK6, KLK3, SIRPG, HLA-DQA1, GJB6, TGM1, NUTM2A, SAGE1,
EPX, TRHR, CARNS1, CYP2C19, PTPN7, P2RX6, TMEM156, TMPRSS12, SAXO4, TMEM74B, PTGR2, NAA30, TNNI1, ASTN1, ZNF552, ACAP2, CC2D2A, PTMA, ERCC1, NEMF, CYLD, CENPT, KLHL42, COL6A6, FAM43B,
ZNF750, RNFT1, DND1, ASB2, AP4M1, VPS35, KANSL3, FGD4, ZDHHC23, NTRK3, CNGB1, MAPK15, RBM33, DOK1, PLLP, GAK, RIOX1, FUBP3, CUL7, KBTBD8, ZKSCAN3, PM20D2, CYTL1, FLT1, TMEM229B,
SOCS4, INTS10, ORMDL3, DNAAF9, ZNF711, TPBG, GANAB, ABHD8, ZSWIM9, SNAP47, RNF19A, LAMA2, ZNF333, ISCU, DHX33, ZNF76, ZFP69, KCNN3, EIF5A, TMEM106C, ANKRD30BL, CALCOCO1, SLC12A4, ARHGEF40, SLC4A4,
SOX6, UGP2, VPS13A, IRAK3, PSMC1, HMCN2, NEK4, ZNF133, NECAB2, SLC1A1, GCN1

Decreased expression (136):
- GRID1 (glutamate ionotropic receptor delta type subunit 1)
- OTX1 (orthodenticle homeobox 1)
- MYO18B (myosin XVIIIB)
- BMP1 (bone morphogenetic protein 1)
- GAS1 (growth arrest specific 1)
- STOML1 (stomatin like 1)
- ZBTB42 (zinc finger and BTB domain containing 42)
- CYP1B1 (cytochrome P450 family 1 subfamily B member 1)
- TCF21 (transcription factor 21)
- FOSB (FosB proto-oncogene, AP-1 transcription factor subunit)
- NUTM2G (NUT family member 2G)
- ATG9B (autophagy related 9B)
- RSPH6A (radial spoke head 6 homolog A)
- SLC6A4 (solute carrier family 6 member 4)
- PARP3 (poly(ADP-ribose) polymerase family member 3)
- BTNL9 (butyrophilin like 9)
- C1orf141 (chromosome 1 open reading frame 141)
- ITLN2 (intelectin 2)
- CNDP1 (carnosine dipeptidase 1)
- TNFSF9 (TNF superfamily member 9)
- CHRNB3 (cholinergic receptor nicotinic beta 3 subunit)
- PSMA8 (proteasome 20S subunit alpha 8)
- CPLX1 (complexin 1)
- SYTL4 (synaptotagmin like 4)
- TSKS (testis specific serine kinase substrate)
- VWC2 (von Willebrand factor C domain containing 2)
- LRRC66 (leucine rich repeat containing 66)
- SHISA7 (shisa family member 7)
- DPRX (divergent-paired related homeobox)
- CXCR2 (C-X-C motif chemokine receptor 2)
- CNGB3 (cyclic nucleotide gated channel subunit beta 3)
- DLK2 (delta like non-canonical Notch ligand 2)
- PRPH2 (peripherin 2)
- PRH2 (proline rich protein HaeIII subfamily 2)
- C1QL2 (complement C1q like 2)
- SPRR2F (small proline rich protein 2F)
- CD300LF (CD300 molecule like family member f)
- ERVV-2 (endogenous retrovirus group V member 2, envelope)
- RAG2 (recombination activating 2)
- TMOD4 (tropomodulin 4)
- NSG2 (neuronal vesicle trafficking associated 2)
- IL1A (interleukin 1 alpha)
- OR2F1 (olfactory receptor family 2 subfamily F member 1)
- DMRTB1 (DMRT like family B with proline rich C-terminal 1)
- TREH (trehalase)
- PAGE4 (PAGE family member 4)
- DNAI2 (dynein axonemal intermediate chain 2)
- SLC35D3 (solute carrier family 35 member D3)
- CAGE1 (cancer antigen 1)
- POMC (proopiomelanocortin)
- CATSPER4 (cation channel sperm associated 4)
- EMILIN2 (elastin microfibril interfacer 2)
- TMEM185A (transmembrane protein 185A)
- GTF2F1 (general transcription factor IIF subunit 1)
- PIGS (phosphatidylinositol glycan anchor biosynthesis class S)
- SCARA3 (scavenger receptor class A member 3)
- HCK (HCK proto-oncogene, Src family tyrosine kinase)
- PPP1R1C (protein phosphatase 1 regulatory inhibitor subunit 1C)
- MRPS30 (mitochondrial ribosomal protein S30)
- ZNF324B (zinc finger protein 324B)
- NBR1 (NBR1 autophagy cargo receptor)
- BCL2L10 (BCL2 like 10)
- BCLAF3 (BCLAF1 and THRAP3 family member 3)
- SRI (sorcin)
- ATP1B2 (ATPase Na+/K+ transporting subunit beta 2)
- GPSM3 (G protein signaling modulator 3)
- SYT11 (synaptotagmin 11)
- RBFOX1 (RNA binding fox-1 homolog 1)
- MTMR2 (myotubularin related protein 2)
- TEF (TEF transcription factor, PAR bZIP family member)
- ACADSB (acyl-CoA dehydrogenase short/branched chain)
- LLGL2 (LLGL scribble cell polarity complex component 2)
- HYPK (huntingtin interacting protein K)
- MYORG (myogenesis regulating glycosidase)
- C1QTNF3 (C1q and TNF related 3)
- SIX5 (SIX homeobox 5)
- RNASEH2B (ribonuclease H2 subunit B)
- P2RY12 (purinergic receptor P2Y12)
- SLC31A1 (solute carrier family 31 member 1)
- ZNF536 (zinc finger protein 536)
- PKD1L1 (polycystin 1 like 1, transient receptor potential channel interacting)
- H2BC10 (H2B clustered histone 10)
- LYRM9 (LYR motif containing 9)
- MIEF1 (mitochondrial elongation factor 1)
- DYNLT5 (dynein light chain Tctex-type family member 5)
- ME2 (malic enzyme 2)
- GCNT7 (glucosaminyl (N-acetyl) transferase family member 7)
- MYO3A (myosin IIIA)
- ABCC9 (ATP binding cassette subfamily C member 9)
- CIP2A (cellular inhibitor of PP2A)
- ATP10B (ATPase phospholipid transporting 10B (putative))
- RPH3A (rabphilin 3A)
- GRIP2 (glutamate receptor interacting protein 2)
- PANK3 (pantothenate kinase 3)
- ALPK1 (alpha kinase 1)
- OXCT2 (3-oxoacid CoA-transferase 2)
- HBQ1 (hemoglobin subunit theta 1)
- VEGFC (vascular endothelial growth factor C)
- GDAP1L1 (ganglioside induced differentiation associated protein 1 like 1)
- TEX30 (testis expressed 30)
- PDCD11 (programmed cell death 11)
- CIB1 (calcium and integrin binding 1)
- VOPP1 (VOPP1 WW domain binding protein)
- MELTF (melanotransferrin)
- ITIH2 (inter-alpha-trypsin inhibitor heavy chain 2)
- ZNF836 (zinc finger protein 836)
- ZFP3 (ZFP3 zinc finger protein)
- EMC10 (ER membrane protein complex subunit 10)
- MYOM1 (myomesin 1)
- GAPVD1 (GTPase activating protein and VPS9 domains 1)
- CACNA1D (calcium voltage-gated channel subunit alpha1 D)
- POU6F2 (POU class 6 homeobox 2)
- GAL3ST1 (galactose-3-O-sulfotransferase 1)
- TNFRSF10B (TNF receptor superfamily member 10b)
- YAF2 (YY1 associated factor 2)
- ELOVL1 (ELOVL fatty acid elongase 1)
- AFMID (arylformamidase)
- LEMD2 (LEM domain nuclear envelope protein 2)
- TNFRSF8 (TNF receptor superfamily member 8)
- TRAPPC2B (trafficking protein particle complex subunit 2B)
- MAN1C1 (mannosidase alpha class 1C member 1)
- CLDND2 (claudin domain containing 2)
- YTHDF1 (YTH N6-methyladenosine RNA binding protein F1)
- YLPM1 (YLP motif containing 1)
- VAPA (VAMP associated protein A)
- LRP5 (LDL receptor related protein 5)
- DPP6 (dipeptidyl peptidase like 6)
- CCDC71L (coiled-coil domain containing 71 like)
- PREP (prolyl endopeptidase)
- PHLPP1 (PH domain and leucine rich repeat protein phosphatase 1)
- ZNG1C (Zn regulated GTPase metalloprotein activator 1C)
- PSMB4 (proteasome 20S subunit beta 4)
- UBE2T (ubiquitin conjugating enzyme E2 T)
- CYTH3 (cytohesin 3)
- CNPY3 (canopy FGF signaling regulator 3)
- MIIP (migration and invasion inhibitory protein)

Set: ENDOG
endonuclease G. The protein encoded by this gene is a nuclear encoded endonuclease that is localized in the mitochondrion. The encoded protein is widely distributed among animals and cleaves DNA at GC tracts. This protein is capable of generating the RNA primers required by DNA polymerase gamma to initiate replication of mitochondrial DNA. [provided by RefSeq, Jul 2008] (NCBI Entrez Gene Database, 2021)
